Organism: Homo sapiens
Source: Enrichr library LINCS L1000 Chem Pert
Set type: genes differentially expressed after treatment with a drug or compound
Resource: https://clue.io/

Up-regulated or higher (31):
- ADCY2 (adenylate cyclase 2)
- ADD3 (adducin 3)
- AMDHD2 (amidohydrolase domain containing 2)
- ANGPT2 (angiopoietin 2)
- ARHGAP25 (Rho GTPase activating protein 25)
- ARHGAP33 (Rho GTPase activating protein 33)
- ARID1A (AT-rich interaction domain 1A)
- ATF7IP (activating transcription factor 7 interacting protein)
- ATXN7L1 (ataxin 7 like 1)
- B3GALT1 (beta-1,3-galactosyltransferase 1)
- BCL2 (BCL2 apoptosis regulator)
- CACTIN (cactin, spliceosome C complex subunit)
- CHST3 (carbohydrate sulfotransferase 3)
- CLDN7 (claudin 7)
- CYP2A7 (cytochrome P450 family 2 subfamily A member 7)
- DCTN5 (dynactin subunit 5)
- DHRS7 (dehydrogenase/reductase 7)
- ERG28 (ergosterol biosynthesis 28 homolog)
- ESRP2 (epithelial splicing regulatory protein 2)
- GCAT (glycine C-acetyltransferase)
- GUCY1B1 (guanylate cyclase 1 soluble subunit beta 1)
- KAT7 (lysine acetyltransferase 7)
- KHDRBS3 (KH RNA binding domain containing, signal transduction associated 3)
- ME2 (malic enzyme 2)
- NXT1 (nuclear transport factor 2 like export factor 1)
- PRKAR1A (protein kinase cAMP-dependent type I regulatory subunit alpha)
- PRKAR1B (protein kinase cAMP-dependent type I regulatory subunit beta)
- PRY (PTPN13 like Y-linked)
- RAB27A (RAB27A, member RAS oncogene family)
- SFN (stratifin)
- ZNF287 (zinc finger protein 287)

Down-regulated or lower (42):
AAK1, ADCY9, ADK, ATP2B2, BAG3, BNIP3, CDK16, CGA, CTTN, DCAF11, DCSTAMP, DNTTIP2, DTNA, EFCAB11, FAM193B, GAR1, HAVCR1, HDC, HMOX1, HTR5A, HUS1, IGHM, ITCH, JPT2, LDLRAP1,
MAB21L1, MPZL1, MYCBP2, NALF2, NR0B1, NR0B2, NR3C1, NSUN6, NTRK2, OGDH, PLEKHH3, PSMB1, SLC27A3, STAMBP, TGM1, TMEM109, XPNPEP2

Gene set: CPC013 SKB 24H-BRD-K67010098-10.0
